Gene list: BRD-K01534436
Species: Homo sapiens
Database: Harmonizome dataset LINCS L1000 CMAP Chemical Perturbation Consensus Signatures
Set type: small molecule perturbation
Association: gene-small molecule associations by differential expression of gene following small molecule perturbation
Measurement: gene expression by L1000 assay

Increased expression (173):
SERTAD3, PDXK, NADK, DGKA, DKK1, GABRP, NFKBIE, FCMR, EIF4EBP1, STC2, G0S2, G6PD, HPS4, RPL3L, CYB5R1, PGAP6, MAGEC1, PORCN, IL5RA, HK1, APOH, DLX5, CFD, AKR1C2, RIPOR1,
TM4SF4, TMEM134, DDIT4, EML3, RTL8A, C4BPB, UBFD1, RNF141, SIM2, CBS, CIDEC, TPTE, EPCAM, TPD52L1, CD40LG, FSTL4, STK32B, BLVRB, BDNF, TMC5, PRDM13, TCP11L1, CTC1, PGCKA1, ALPG,
CAMTA2, AKR1C1, PYGO1, F3, IL2, CFH, ARL4A, SLC7A11, PDE2A, OR1F2P, DNASE1L1, ZNRD2, MSX1, IL4, HOXC13, CDA, MB, SLC15A2, PLEKHA6, CLMN, RRP7A, ENO3, POMZP3, MYOZ1, LAGE3,
GSTO1, CHCHD2, DUSP2, CDK16, STAMBP, CTDSP2, MARK2, KLF3, DLL3, MACROD1, B4GALT1, TMEM156, CA3, GRB14, CRELD2, SH3BGR, FBXO40, CRIP2, FKBP4, GLB1, CALU, VPS37B, GNPDA1, DOCK5, COL4A6,
PROC, PSAT1, GPRC5B, HS3ST1, DIO2, TMEM208, KHNYN, EXOSC8, SKI, PLK3, NUDC, ELP3, TWIST1, GLRX2, HGD, SLPI, SH3TC1, PSCA, GMPPA, PTPN14, IDUA, EGR1, EGR2, WIF1, ICA1,
PHLDA2, PRAME, GTPBP2, PTGS2, SLC6A9, HSPA6, MANF, SCUBE2, AP3S2, UXS1, MAP3K3, HSPB7, TRDN, QRSL1, FOSL1, TMBIM1, ERVMER34-1, LIF, ASGR2, CYP4F11, FHL3, PAPSS1, UBASH3A, GRM1, KRT4,
SLC25A20, CARS1, PFDN2, ENTPD3, CCT6B, XBP1, BUD23, BAIAP2, CKMT2, S100A3, ATP6V0B, DXO, TGM3, GLOD4, CES1, SLN, COASY, EDDM3A, MICAL2, MAGEA3, CLUL1, CRIP1, IER5

Decreased expression (211):
ADGRL2, TOP2A, KIF20A, UGT2A3, FZD4, PRUNE2, C2CD5, TASOR, SKP2, TDRD7, BPTF, KIF20B, SATB1, CEP43, NOX1, PPP2R2B, EPB41L3, CDH6, ERCC6L, ATP11A, EXTL2, PLAG1, NYX, VAMP1, RNF128,
TLK2, MED13, GSPT2, TOR1A, CSF1R, LMNB1, GSTA4, MTR, RGS5, SLC17A1, TLN2, BUB1, RBM19, RPS28, NOL11, ZFC3H1, SORL1, YARS2, TBC1D31, GIPC2, PAXBP1, PANX1, PSMD3, PDGFD, ACYP1,
XAF1, FANCL, PLEK, SEM1, NDN, TSPAN12, KIF15, ACE2, CDC23, PLEKHA5, LAT2, TM7SF3, SYT11, SYPL1, GINS3, AURKA, PARP2, BBOX1, TARP, MATK, FABP2, FKTN, CAND1, C5orf15, KHDRBS3,
VGLL4, PPP2R5E, TOX, SLC6A12, SLC17A3, TBK1, RTP4, CKAP2, CENPE, PRPSAP2, CELF2, CXCL10, AMACR, TMEM35A, PGRMC1, RIN2, ATOH1, DOK5, TOGARAM1, TFCP2, TMEM115, PTEN, LOC730101, AOAH, CD74,
ARMC8, SLF2, PARM1, ZNF85, RECQL, MOGAT2, PRMT2, MED1, PARP8, GSTZ1, TBC1D8B, MX2, METTL17, INTS13, TEX15, ZNF146, SMARCE1, ZFR, NCAPG2, TNFSF10, LCP2, CERS4, NDRG4, TAF5L, MICU2,
CCNG1, DNA2, SLAMF8, LILRB4, NAP1L3, PLSCR4, DNMT3B, ARHGDIB, OAS1, DYNC1LI2, IFIT1, HJURP, PRDM4, RGN, FCER1G, NUSAP1, PIN1, FBXO21, TWF1, COL4A1, MINDY1, AVL9, PCSK2, SERPINB4, M6PR,
RUFY3, ICE1, PBRM1, RNGTT, PCLAF, IFIT3, RHOT1, ZMPSTE24, CIT, URB2, RIC8B, PTPRN2, SUGP2, KIAA1614, RSAD2, STAT1, DIPK1A, VPS33A, FAM13B, MVB12B, CAMLG, KIF11, CENPF, MSH6, CPNE3,
CORO1A, LETMD1, CLPX, GPR153, AAR2, ZNF536, SRSF5, RAPGEF5, XKR8, SNAP91, SDHA, MNDA, CCNF, PRODH, TUBB4B, TGS1, ADCYAP1, TYROBP, MAPK10, PNMA8A, GLYAT, SPARC, CDKN1B, NSUN5P1, NR2C1,
TAF4, ABCB1, EPS15, CCDC198, ZMIZ1, FLT4, CDC27, PARP4, P2RY6, CEP162, MMRN1
